Organism: Homo sapiens
Source: Enrichr library RNAseq Automatic GEO Signatures Human
Set type: genes differentially expressed between conditions of a GEO RNA-seq study

Up-regulated or higher (250):
TCF7L1, LGR4, MYCN, LRRN1, AGPAT1, CD74, PLPP2, NOTCH3, BRD3, SNRPN, CLDN6, CPNE7, FAM234A, YIPF3, FRAS1, DOP1B, PLCH1, USP49, KIZ, OLIG3, CIDEB, GRN, ERBB2, FLT1, TTYH1,
CYP2S1, ADCY5, FZD7, GABRQ, UNC5D, TMEM178B, TMEM205, ALG3, FCGRT, FOXO1, PCLO, SERPING1, PDPN, CXADR, EMD, TCF7L2, FOXRED2, SBK1, SLC44A2, SLC7A3, PCDH1, NPAS1, ALPG, CHGB, PIP4K2A,
ITGA6, RTN3, ATP1A3, SLC6A8, SCNN1G, ROR1, MAGED4B, DPP10, PLPPR3, PDPR, SOX2, ZNF398, ART3, SLC29A3, PHLPP1, PHF12, TMEM256-PLSCR3, SPECC1, RGMA, TMEM178A, TWSG1, NLGN4X, MFGE8, CHST4, RAMP3,
ADAM22, CELF5, MT-ND5, ZNF827, ACAD8, MFAP2, MT-ND6, AASS, ADRA1A, TMEM94, GRTP1, ACVR2B, S100A6, AIG1, ARRB2, TOX3, TTYH2, AUTS2, PODXL, DPYSL2, SLC6A10P, REEP6, ZSWIM4, SCAP, CLDN10,
FSD1, CDH15, TECR, SALL2, RNF130, JARID2, LHFPL4, ALG9, MT-CO1, FXYD7, TAF6, MTND2P28, PHACTR1, AMIGO3, CHST6, RNASEH2A, OAZ2, CLCN7, USO1, DPYSL3, APH1B, SCNN1B, G6PC3, MOV10, ZDHHC22,
BABAM2, INSR, BPTF, NSG1, EP300, PIANP, NEO1, IGSF1, CNMD, DTX3, TMEM132B, SLC29A1, CRIPTO, ZBTB44, BCRP2, HTRA1, ANKRD10, BCAM, CR2, SCG5, SLC4A8, BRINP1, LINGO1, SEMA4A, AKAP1,
SLC4A11, FAM111A, AP1S2, TP53, PBX1, KIAA0408, SEMA4D, LAMB2, HSD11B2, TMX1, EDEM2, GPC4, R3HDM4, ATP2A3, NPRL3, BCOR, TRIM46, TPP1, SLC68A1, LCMT1, SLC35E2B, PCSK1, GULP1, FKBP10, ZIC5,
MGAT4C, SYT6, DPEP3, PLPP3, RET, SCPEP1, SLC16A1, DMPK, LARGE2, WNK2, PARD6A, CNTN1, TOX, KIT, CD24, MTA3, KDELR1, MT-ND2, FGFR2, TERF1, SLC39A11, FCHO1, TMEM63B, PCSK5, KRTCAP2,
CTSF, ISOC2, SPOCK1, PCOLCE, CRIPTO3, ZNF736, NFKBIZ, GPRC5B, TNNT1, GPC3, ZNF532, TUBB4A, PIM2, GPR137, SLC16A2, NAT14, SCAMP5, MT-ND4, THBS4, PGAP3, SPON2, PPM1L, MANBA, DPPA4, USP44,
FAM124A, SNTG2, CRYBG1, ERBB3, SHISA5, SYT3, BCL2L11, HES3, PIGT, CAMKV, PIWIL2, SOX13, SEPTIN3, PRR36, TNFSF11, GLI1, HLA-B, SCG3, PNPLA2, GPM6B, WDR49, STEAP2, ADCY2, NUCB1, TMEM184B

Down-regulated or lower (250):
NECTIN4, PLXND1, DLC1, DELEC1, STK31, RAB27A, WLS, FABP7, LY6K, CASP10, LZTS1, GLIPR1, ANXA2R, ANXA1, NKD1, WNT5B, ZNF804A, ADAM19, LMNA, MID2, TGFB1, RAP2B, PLXNA2, RP11-134E15.2, AMIGO2,
MALT1, SDCBP, LHX1, AC226119.4, TRPA1, GMPR, PPP2R2C, TANC1, COLEC12, GDA, RSPO3, ARL4D, CHST2, IFIT2, SERPINI2, IFFO2, DCLK1, CKAP2L, ZNF28, ANXA6, SUCLA2, FLNC, CHL1, GPR83, ZNF468,
FSHR, ARHGAP31, ANKRD1, NNMT, MCAM, RNF14, ANKRD55, PCDH10, SLC5A9, FAM89A, IDH1, SCARA5, ACSS2, SLCO2A1, ZAP70, EVX1, SLITRK2, ALPK2, LIPG, NECAP2, RACGAP1, KRT80, APOL3, MIXL1, TDRD7,
GCH1, COL5A2, POLH, SETD7, APOC1, HOXA5, KCTD6, ELK3, DKK4, KRT8, TNFAIP2, CLDN11, COL5A1, TRH, IFIT3, TNFRSF10C, SERPINB8, PLAC8, TMEM154, RP11-507K12.1, BZW1P2, CDA, RP11-665C16.9, LGALS12, FDPS,
ACAT2, ACOX2, BCAR3, NDST3, WNT3A, ENPEP, MYL7, AC093616.4, KCNE3, WNT5A, SNCA, UNC93B6, SIPA1L2, FOXL1, WNT7A, GSC, ACHE, CDHR1, SKA1, MMP2, CALCR, AP3B2, RGPD8, IL1R1, MACROH2A2,
DTWD2, FAR2, CLIP4, GJA5, CCDC90B, COPB1, DMD, PPM1K, RNF19A, SACK1B, GNB4, CAP2, LCP1, BTBD10, CAPN13, NUDT15, SERPINE1, EOMES, POU2AF1, SYTL5, MMP13, VAMP8, DNAH8, GATA6, BTG3,
SERPINB5, ITPRID1, NR0B1, SFN, COMMD3-BMI1, FYTTD1, MYCT1, HOXC6, ARHGAP40, MYL12B, ABCG2, LRIG3, TMEM229A, TBXT, MESP1, CDX1, TBX3, APLNR, TAGLN2, MSX2, WDR41, CYP1B1, SP6, PTAFR, HOXB2,
HOXB8, QPCT, CENPE, CDX2, SPAG1, S100A3, IER5L, FREM1, CXCL14, EMILIN2, MYOF, MAPK10, FURIN, TRIM21, ZNF702P, CD226, ADAMTS9, SAMD3, MAGEB3, GPR55, ADAMTS1, ARHGAP29, RHOB, BACE2, CXCR5,
FOXF1, ADGRF2P, MSGN1, CTD-2311M21.2, ROR2, CLIC1, PM20D2, RCSD1, ASB5, MDGA2, IL24, PSTPIP2, PICALM, SOX17, BMP2, FOXC1, NCR3LG1, HEBP2, JHY, IL6, RAC1P2, CER1, FAM110B, GRP, AMOTL1,
UAP1, TES, UBE2J1, CCPG1, ANXA8, LAMB3, GADD45A, SPATA16, FGF10, ITGA5, SNAI1, ZNF600, ZNF503, FGF17, MOSPD1, CHMP4C, BHLHE22, FLRT2, TNS4, ZBTB38, KCNJ5, ST8SIA4, MDFI, NUS1P2, HLX

Gene set: Targeted Reactivation Fmr1 Fxs GSE112031 1
Study: GSE112031
